# trifluoperazine-2684

Organism: Homo sapiens
Source: Harmonizome dataset CMAP Signatures of Differentially Expressed Genes for Small Molecules
Set type: small molecule perturbation
Association: gene-small molecule associations by differential expression of gene following small molecule perturbation
Measurement: gene expression by microarray

Increased expression (100):
- NFKB2 (nuclear factor kappa B subunit 2)
- RALGDS (ral guanine nucleotide dissociation stimulator)
- KYNU (kynureninase)
- TNFRSF11B (TNF receptor superfamily member 11b)
- CXCL8 (C-X-C motif chemokine ligand 8)
- AFDN-DT (AFDN divergent transcript)
- ANXA2 (annexin A2)
- RGS1 (regulator of G protein signaling 1)
- NR2E3 (nuclear receptor subfamily 2 group E member 3)
- NUPR1 (nuclear protein 1, transcriptional regulator)
- F5 (coagulation factor V)
- DZIP3 (DAZ interacting zinc finger protein 3)
- ENPP2 (ectonucleotide pyrophosphatase/phosphodiesterase 2)
- MAGEB4 (MAGE family member B4)
- ST8SIA4 (ST8 alpha-N-acetyl-neuraminide alpha-2,8-sialyltransferase 4)
- TGFBR3 (transforming growth factor beta receptor 3)
- PDE4DIP (phosphodiesterase 4D interacting protein)
- PTGER4 (prostaglandin E receptor 4)
- TCN1 (transcobalamin 1)
- EGR2 (early growth response 2)
- ZBTB18 (zinc finger and BTB domain containing 18)
- AKR1C4 (aldo-keto reductase family 1 member C4)
- NDOR1 (NADPH dependent diflavin oxidoreductase 1)
- CLCA2 (chloride channel accessory 2)
- OAS1 (2'-5'-oligoadenylate synthetase 1)
- PDLIM5 (PDZ and LIM domain 5)
- FTH1 (ferritin heavy chain 1)
- VCAN (versican)
- NT5E (5'-nucleotidase ecto)
- FOSB (FosB proto-oncogene, AP-1 transcription factor subunit)
- KDSR (3-ketodihydrosphingosine reductase)
- IFIT2 (interferon induced protein with tetratricopeptide repeats 2)
- RUFY3 (RUN and FYVE domain containing 3)
- RARG (retinoic acid receptor gamma)
- CCL20 (C-C motif chemokine ligand 20)
- IL24 (interleukin 24)
- MTUS1 (microtubule associated scaffold protein 1)
- IER3 (immediate early response 3)
- CAP2 (cyclase associated actin cytoskeleton regulatory protein 2)
- STX11 (syntaxin 11)
- GBP2 (guanylate binding protein 2)
- PLEKHF1 (pleckstrin homology and FYVE domain containing 1)
- FAM114A1 (family with sequence similarity 114 member A1)
- ITGBL1 (integrin subunit beta like 1)
- IGFBP5 (insulin like growth factor binding protein 5)
- USP6NL (USP6 N-terminal like)
- CREM (cAMP responsive element modulator)
- NAB1 (NGFI-A binding protein 1)
- OLR1 (oxidized low density lipoprotein receptor 1)
- UGT2B15 (UDP glucuronosyltransferase family 2 member B15)
- RAB40A (RAB40A, member RAS oncogene family)
- KLF2 (KLF transcription factor 2)
- PRKAG2 (protein kinase AMP-activated non-catalytic subunit gamma 2)
- RRBP1 (ribosome binding protein 1)
- CCL4 (C-C motif chemokine ligand 4)
- IGL (immunoglobulin lambda locus)
- IFIT3 (interferon induced protein with tetratricopeptide repeats 3)
- NR4A2 (nuclear receptor subfamily 4 group A member 2)
- TESK1 (testis associated actin remodelling kinase 1)
- AXL (AXL receptor tyrosine kinase)
- VPS9D1 (VPS9 domain containing 1)
- TUBB2A (tubulin beta 2A class IIa)
- JHY (junctional cadherin complex regulator)
- DIXDC1 (DIX domain containing 1)
- MAPK7 (mitogen-activated protein kinase 7)
- RGS2 (regulator of G protein signaling 2)
- HOXA7 (homeobox A7)
- EGR3 (early growth response 3)
- ANXA2P2 (annexin A2 pseudogene 2)
- SPP1 (secreted phosphoprotein 1)
- CXCL3 (C-X-C motif chemokine ligand 3)
- RS1 (retinoschisin 1)
- FLOT1 (flotillin 1)
- PDGFA (platelet derived growth factor subunit A)
- TNFAIP6 (TNF alpha induced protein 6)
- IL1R1 (interleukin 1 receptor type 1)
- IFIT1 (interferon induced protein with tetratricopeptide repeats 1)
- CCN3 (cellular communication network factor 3)
- CD83 (CD83 molecule)
- STAM2 (signal transducing adaptor molecule 2)
- CMAHP (cytidine monophospho-N-acetylneuraminic acid hydroxylase, pseudogene)
- GABRP (gamma-aminobutyric acid type A receptor subunit pi)
- DKK2 (dickkopf Wnt signaling pathway inhibitor 2)
- SCN11A (sodium voltage-gated channel alpha subunit 11)
- WIPI1 (WD repeat domain, phosphoinositide interacting 1)
- TNFAIP1 (TNF alpha induced protein 1)
- CCZ1 (CCZ1 vacuolar protein trafficking and biogenesis associated)
- KCNJ2 (potassium inwardly rectifying channel subfamily J member 2)
- PAPSS2 (3'-phosphoadenosine 5'-phosphosulfate synthase 2)
- GLP1R (glucagon like peptide 1 receptor)
- PTPN1 (protein tyrosine phosphatase non-receptor type 1)
- NR4A3 (nuclear receptor subfamily 4 group A member 3)
- SGK1 (serum/glucocorticoid regulated kinase 1)
- NRP2 (neuropilin 2)
- KMT2A (lysine methyltransferase 2A)
- LYVE1 (lymphatic vessel endothelial hyaluronan receptor 1)
- RCAN1 (regulator of calcineurin 1)
- PHACTR1 (phosphatase and actin regulator 1)
- ASPH (aspartate beta-hydroxylase)
- RHOB (ras homolog family member B)

Decreased expression (98):
PGP, C8orf44, TENT5A, NCKAP1L, KDM8, NPFFR1, ABCC2, FBXW4P1, PDLIM2, ADGB, UNC13A, CD101, RPUSD2, TNFSF13, DNM3, RTL8A, SPACA9, PRDM12, MAPKBP1, CBFA2T3, FMNL1, DTX2, PSKH1, IFT140, ARRB1,
C1QTNF3, P2RX5, SCGB1A1, SALL2, TMEM53, SCN10A, VNN1, PRICKLE3, SLC2A9, PADI2, ERCC2, IL1RAPL2, PDZD7, NKX3-2, RNASE2, CHAC1, CD79B, SLC25A10, PYCR3, DNA2, ICAM4, MCRS1, IMPDH1, PYGB, FAM222B,
EXOSC1, S100A9, C8A, TET3, CGA, PXMP4, EMSY, ZNHIT2, THBS3, MLC1, ACAD10, DPEP2, LIMD2, VN1R1, CRELD1, EYA3, ZNF76, S100A8, SERGEF, ZBED8, MS4A6A, AGPAT3, MMP9, CCR2, FHIT,
RHBDF2, GFI1, ATAT1, TMEM62, CACNA2D3, CHST10, KLF3, THRAP3, UBQLN4, CTSG, SYTL2, TPM3, NOD1, FZD4, H1-4, GNG4, NFE2, TLR1, DOC2A, ANKRD55, IL1B, L2HGDH, SLC9A8
